Gene set: Gingolic Sumoylation Pre-Adipogenesis Adipocyte GSE104911 1
Species: Mus musculus
Database: Enrichr library RNAseq Automatic GEO Signatures Mouse
Study: GSE104911
Set type: genes differentially expressed between conditions of a GEO RNA-seq study

Up-regulated or higher (250):
Sema6d Ca3 Sfrp1 Slc1a5 Acss3 Gdpd2 Cav1 C130074G19Rik Glrx Ahcyl2 Syne2 Vcam1 Aldh6a1 Mtarc1 Agpat2 Lpgat1 Ralgapa2 Plxnd1 Fat4 Hipk2 Limch1 Maob Igfbp5 Fitm2 Insr
Col15a1 Pcx Pde2a Adipor2 Cavin2 Abcd2 Abi3bp Kitl Mgst1 Arhgap26 Agt Kbtbd11 Sigmar1 Trarg1 Sema5a Abhd15 Apmap Eepd1 Slc9a6 Celf2 Map7d2 Dlc1 Txlng Bnip3 Nid1
Acadl Nrp1 Adipoq Acadm Irs2 Hcar1 Gpt Vegfc Nr1h3 Cluh Vcan Sntb1 Alcam Abcg1 Trf Sik2 Abca1 Prkar2b Chpt1 Ak2 Ech1 Lipe Echdc1 Igfbp4 A530016L24Rik
Aldh3a1 Heph Plin2 Dapk1 Mgst3 Acox1 Col4a1 Srebf1 Aqp7 Mmp9 Cpt2 Slit2 Gm15280 Paqr4 Cxcl12 Pxdn Fam110c Rgma Chp1 Fzd4 Svep1 Nrip1 Tspan12 Slc2a4 Acaa2
Sort1 Pim3 Col5a3 Slc25a10 Deptor Lepr Crat Fabp4 Kcnk3 Acaca Ret Pank3 Nln Acsl1 Gpd1 Sult1a1 Gpat3 Cav2 Emp1 Cdkn1c Iigp1c G6pdx Fstl1 Ehd2 Dbi
Angptl4 Apcdd1 Slc43a3 Chchd10 Dhcr7 Chrdl1 Plpp3 Tmem120a Fmr1 Cd1d1 Ccn3 Ginm1 Acp5 Adh1 Arxes2 Aco1 Bmper Itga1 Nkain1 Rbp4 Mmd Dgat2 Prelp Net1 Acss2
Agpat3 Glul Col4a2 Mc5r Pex16 Mfsd12 Mrps6 G0s2 Prxl2a Lpl Aifm2 Plin1 Pparg Smoc1 Mcrip2 Ghr Miga2 Cat Fasn Ggt5 Sorbs1 Rgs2 Ebf1 Fgfrl1 Mknk2
B3galt2 Tmcc3 Plaat3 Slc5a6 Adcy5 Il1rn Aldh9a1 C3 Hp Kctd12b Fmo1 Fabp5 Ifngr1 Grhl1 Lamb1 Npr3 Adhfe1 Cd36 Adamts9 Ppp1r3c Slc5a3 Pnpla2 Pcsk5 Ermp1 Pde1a
Clu Mrap Ca5b Slc18b1 Mark1 Pde3b Epb41l4b Nabp1 Sowahc Emb Rbpms Itih5 Angpt1 Aoc3 Idh3a Plin4 Ndrg2 Dgat1 Aldh1a7 Mmp28 Rgcc Scp2 Abhd5 Mapk6 Steap4
Negr1 Csad Tfrc Fah Arhgap29 Scd1 Dusp4 Cebpa Cpt1a Cidec Mcam Arxes1 Nnmt Ucp2 Slc1a3 Lpin1 Fam13a Lpcat3 Rnf125 Slc27a1 Tenm4 Rarres2 Gprin3 Slc37a2 Adig

Down-regulated or lower (250):
Arfgap3, Lman1, Metrnl, Csrp2, Col2a1, Bglap, Slc8a3, Ly6e, Timp1, Mthfd2, Slc39a13, Anxa8, Draxin, Chpf2, Insc, Efemp2, Nupr1, Prrc1, Cthrc1, Btg3, Cmtm4, Ndrg4, Fstl3, Loxl3, Glipr1,
Entpd3, Phospho1, Kcnj15, Dysf, Erf, Rgs3, Col5a1, Thsd4, Sfrp2, Pycr1, C1qtnf5, Fgd3, Cdsn, C1qtnf3, Ctsh, Galnt10, Cdr2l, Creb3l1, Bmp8a, Vkorc1, Aebp1, Aldh18a1, Adamts4, Col7a1, Fam167a,
Serpinh1, Ibsp, Rapgef4, Ly6a, Sec24d, Runx3, Col11a2, Prr5l, Aspn, Slc2a10, Agrn, Itga5, Inf2, Itm2a, Selenom, Cemip, C1qtnf6, 2900026A02Rik, Lclat1, Ano1, Thbs1, Fkbp10, Septin5, Pamr1, Rrbp1,
Cpt1c, Ltbp2, Pdia5, 1810055G02Rik, Myo1d, Fabp3, Tbc1d8b, Rcn3, Polr3d, Itgbl1, Prrx2, Ptrh1, Ly6c1, Tbx2, Fkbp7, Whrn, Bcan, Dlx5, Fndc1, Smoc2, Tgfb3, Praf2, Slc7a1, Wif1, Bglap2,
Timp2, Hpgd, Ssr4, Sdc3, Sytl2, Scarf2, Epha3, Slc30a4, Sh3bp4, Dmp1, Atf5, Col8a1, Dbn1, Slc13a5, Tgfb2, Fdxr, Cgref1, Galnt3, Tnfrsf23, Mfge8, Irgm1, Mmp14, Tiam2, Adamts1, Aldh1l2,
Eml1, B3gnt9, Ahnak2, Pgam2, Kdelr3, Cpe, Ptpn13, Itga11, Thbs2, Tmem151a, Fkbp11, Mcf2l, Srpx2, Dpysl3, Hapln4, Ildr2, Ptgis, Dusp14, Hspb7, Sp6, Twist1, Ccn2, Lamb2, Fbln2, Pmepa1,
Cd276, Mtus2, Fkbp14, Pi15, Fmnl3, Ppib, Surf4, Col12a1, Tceal9, Dkk3, Got1, Rcor2, Smarcd3, Pdgfd, Postn, Ckap4, P4ha2, Zfp365, Colec12, Slc6a9, Unc5b, Arhgef19, Rarg, Mical2, Col1a1,
Hhipl1, Ptprf, Sp7, Loxl4, Sdc2, Inhba, Dap, Pdgfc, Plcd1, Arfgap1, Tmem263, Asb4, Fam114a1, Etl4, Kremen1, Angptl2, Ccdc9b, Flnc, Fgfr1, 2310022B05Rik, Vldlr, Lpin3, Epha2, Arl4d, Inhbb,
Qsox1, Vdr, Rap1gap, Dcn, P3h1, Mmp2, Neurl1a, Ccnd1, Col1a2, Boc, Fam180a, Epb41l2, Aplp1, Nhsl1, Ccn4, Chac1, Papss2, Lum, Shf, Gprc5c, Megf6, Mpzl1, Socs3, Slc38a10, Smtn,
Lbh, Niban1, Pcolce2, Pdgfrl, Ramp1, Scrn1, Col3a1, Fyn, Cdr2, Slc35a2, Arhgap24, Nectin3, Vasn, Ca12, Tent5c, Pck2, Smpd3, Serpinf1, Uaca, Col13a1, Mrc2, Bambi, Tnn, Snx7, Tmem184b
